# Clobetasol propionate_C32

Organism: Homo sapiens
Source: Harmonizome dataset Tahoe Therapeutics Tahoe 100M Perturbation Atlas
Set type: drug perturbation
Association: gene-drug perturbation associations by differential expression of gene following drug perturbation
Measurement: gene expression by RNA-seq

Clobetasol propionate perturbation in C32 cell line (Tahoe Therapeutics)

Increased expression (100):
NRCAM, ESYT2, CD109, MDM2, ACSL3, HSPA5, FKBP5, MKLN1, SCD, ABCA1, TANC2, NAMPT, AKAP12, ABTB2, NBAS, PTPRJ, ANXA2, KMT2C, PTPRG, DSCAM, IL6ST, COPA, UBE2H, MEF2A, KMT2E,
MMAB, PDE10A, CDC73, HELZ, TMEM178B, SLC26A2, SRPK2, FNDC3B, FYN, RYBP, P4HA1, TBC1D8, EMP1, HIPK2, YWHAG, CALU, ATP1A4, USP53, RHEB, TIAM1, LIFR, SND1, OSBPL10, AFDN, STRIP2,
ZMYND8, SPAG9, FNDC3A, PHF21A, PTK2, RLF, DYRK1A, RNF145, EPS8, RBMS3, EGLN1, IFRD1, MACF1, KHDRBS3, DDIT4, GPATCH2L, ARIH1, IGF2BP2, CPEB2, CDK6, LUC7L2, ABLIM3, ZFAND3, XPO1, HS2ST1,
HMGA2, CHCHD3, PAG1, PICALM, IRS2, NUP58, SAMTOR, TFG, ROBO1, CNOT4, TAC4, CALR, CUL1, PTPRM, SYNE2, WDR43, NEDD4L, HYCC1, BBS2, RASSF8, ZNF292, CAPZA2, UBR5, HNRNPU, CSNK1A1

Decreased expression (100):
FN1, GAPDH, SERPINE2, FRMD4A, IGFBP5, GPC6, MT2A, DCBLD2, VIM, HIVEP3, IGFBP3, TMSB10, MACROD2, TNNC1, HLA-B, FMN1, EHBP1, NLGN1, IMMP2L, RUNX1, TIMP3, ACTG1, MAGI2, OXR1, VGF,
SCFD2, LOC112694756, MITF, FBXL7, EGR1, ICAM1, ENO1, NPC1, MYO10, COL19A1, EGLN3, BACE2, PRELID2, ITPR2, DCT, PRKD1, FMNL2, CHST11, RAD51B, CENPF, SDC2, B2M, ADAM19, WWTR1, PTTG1IP,
STAT1, S100A6, PLCB1, CHSY1, RPS19, TM4SF1, ITPR1, IGF2BP3, IFITM1, ARHGAP5, TPT1, SLC5A3, MBNL2, NCOA7, PPFIBP1, TSC22D1, NDRG1, IFITM3, FRMD6, ANKRD12, GNAQ, SEMA3A, ANKRD28, NUCKS1, ZSWIM5,
PI15, ST3GAL6, ZBTB20, TPI1, ZNF704, ST6GAL1, S100A9, PTPRD, TOP2A, SOX5, FTL, RPL36, SBF2, VDAC1, MMP14, CD55, PTMA, IGFBP7, VCL, LGALS1, RNF213, PITPNC1, IER3, TEAD1, NBEA
